# Select Correlative Interstitial Pneumonia GSE73189 1

Organism: Homo sapiens
Source: Enrichr library RNAseq Automatic GEO Signatures Human
Set type: genes differentially expressed between conditions of a GEO RNA-seq study

Up-regulated or higher (250):
ABLIM3, ADAMTS1, ADARB1, ADGRL2, ADM, ADPRH, ADRA1A, AFAP1L1, AGTPBP1, AHNAK, ANO1, AOC3, APLN, ARAP2, ARHGAP24, ARHGAP28, ARHGAP29, ARHGEF3, ARHGEF6, ARPP19, ARRB1, ASB9, B3GNT2, BAALC, BCL6B,
BHLHE40, BNIP2, BTBD3, BTG2, C1orf115, C1orf198, C1QTNF5, C2CD4B, CALHM5, CAMK2N1, CASP12, CASS4, CAV1, CAVIN2, CBS, CCBE1, CCL3, CCN1, CCN2, CCN5, CD69, CDH13, CEBPD, CFL2, CHST1,
CITED2, CLDND1, CLEC1A, CLEC4M, COL13A1, CTAGE8, CTNNBIP1, CX3CL1, DCTN6, DEPP1, DLC1, DLL4, DNM3, DUSP1, DUSP2, DUSP6, ECSCR, EGR1, EGR2, EHBP1, EIF2A, ELMO1, EMCN, EPB41L2, ERG,
ETS2, F2R, FERMT2, FGD5, FHL1, FLT4, FMOD, FOLH1, FOS, FOSB, FRMD3, FRY, FZD1, GFOD1, GIMAP6, GIMAP7, GNG11, GPC3, GRK5, GUCY1B1, HBA2, HBB, HSPA2, ID3, IER2,
IER3, IL3RA, ING3, INMT, INPP1, IRS2, ITGA1, ITM2A, ITPRIP, JCAD, JOSD1, JUN, JUNB, JUND, KANK2, KBTBD2, KCNS3, KCTD3, KDR, KIAA0040, KLF10, KLF11, KLF2, KLF4, KLF6,
LAMA4, LDB2, LHFPL6, LIFR, LIMCH1, LOXHD1, LRCH1, LRRC32, LRRFIP1, LRRN3, MACF1, MAL, MAMDC2, MAOB, MAPRE2, MCAM, MCOLN3, MFAP4, MMRN2, MOAP1, MSN, MSRB3, MYCT1, MYH10, MYL9,
NEDD9, NR2F1, NR3C1, NRARP, NRN1, NRP1, OLFML1, OTUD1, PALM2AKAP2, PCDHGA6, PCDHGC3, PDE1C, PDE4B, PDE5A, PDGFB, PEA15, PEAK1, PECAM1, PELI1, PELO, PGM1, PHACTR2, PHLDA1, PKIG, PLA2G5,
PLAT, PLK3, PPFIBP1, PRKAR1B, PTK2, PTPN21, PTPN9, PTPRM, RAB3A, RAI2, RALA, RALB, RBP1, RDX, RERG, RGCC, RGS1, RGS16, RGS2, RHOB, RHOJ, RNF152, ROBO4, RP11-347C12.1, RSPO1,
RSPO4, S1PR1, SASH1, SBF2, SDC2, SEMA5A, SEMA6A, SEPTIN10, SERINC3, SGK1, SH3BP5, SLC2A3, SLIT2, SMIM10, SNAI1, SNCA, SNRK, SOCS3, SOX7, SPARCL1, SPRING1, SPRY1, SPRY2, SPRY4, SPTBN1,
SRGAP2C, ST6GALNAC3, STARD9, STC2, SVEP1, TBC1D15, TBX4, TCF21, TCF4, TFPI, TFPI2, TGFBR3, TMEM150C, TMEM255A, TMEM47, TSPAN18, TSPAN7, TTC7B, UACA, USP25, VEGFC, WWTR1, ZFP36, ZFP36L2, ZNF423

Down-regulated or lower (250):
TRPV6, POFUT2, DNAI1, LRRC46, RHBDL1, SCGB3A1, MORN1, MROH6, CCDC81, IGHV1-46, ZNF334, RSPH1, IGHV1-2, IGKV3-15, CCDC17, TRIM17, ALDH18A1, PSAT1, WFDC2, IGHV3-13, IGHV3-53, GPR87, IGLC1, KIAA2012, ATP6V1C2,
ASIC1, MRPS25, PLIN4, CYP2J2, KLHDC7B, GOLGA2P5, CDK10, TP73, MAPK15, MYB, SLC44A4, ZDHHC11, IGKV3D-11, SLC27A2, DOC2A, IGLV1-40, COL9A2, ANKRD24, WDR86, EFNB3, PRSS50, IGLV2-18, CLDN9, CFAP43, PCLAF,
CCHCR1, SCGB1A1, EPHB2, HMGB3, STK33, SLC29A4, EPPK1, MUC4, LSR, IGKV2D-28, OSBPL3, SPIRE2, TNFRSF18, NCS1, DNAAF1, TRPV4, CFAP119, GRIN3B, FKBP11, ERN2, ZDHHC11B, RASSF4, B3GALT5, IGKV1D-8, CCDC187,
GGT6, CYP2F1, RHOV, CCDC78, C21orf58, SLC4A11, KLK13, IGSF9, CYP27C1, RPL13AP17, CES4A, CP, PRSS22, MVK, CAPS, SIX1, GLB1L2, ADAMTS14, HCAR1, ANKMY1, S100B, DEGS2, CENPU, SLC23A1, MZB1,
NAA40, ABCC5, TRAF4, SEC11C, CFAP157, GJB5, ARMH1, GPC1, GOLGA6L9, BUB1, REPIN1, PITPNM1, SAXO4, IGHV2-70, SPTBN2, WNK2, STAP2, PIM2, IGLV3-19, CCNA2, CMTM7, SGSM3, SLC44A3-AS1, IGKV1-8, KCNC3,
PZP, RMI2, IGHV4-59, NNAT, LGALS9C, IGKV3D-15, PRR29, ACAD11, AC112229.1, LRRC74B, E2F5, SPEF1, PABPC1L, CBLC, CDC45, SIX4, B3GNT3, CCDC146, LRRC10B, CEP43, TOMM34, CFAP77, BAIAP2L1, PYCR1, CPNE7,
SOX2, RFX2, PRR36, NAT14, COL7A1, GOLGA2P7, CCNO, DLEC1, PLEKHG4B, TMEM200C, RHPN1, PAX9, CLIC6, CTXN1, PAK1, SPAG4, KRT17, SYT8, CRLF1, IGLV2-14, TMEM184A, IGFBP2, ABCC3, SCAMP5, GSTA1,
MANF, PLEKHS1, RP4-583P15.15, BPIFB1, TIMCC, PLXNB2, GPT2, POC1A, SLFN13, SLC17A9, CFAP65, CR392000.1, NPY4R2, LRWD1, WHRN, AQP5, TLCD1, CHST9, IGKV1-5, CLDN3, TMEM190, GOLM1, IGLL5, IGHV1-69, DNAH3,
WDR90, CENPM, RSPH10B, VILL, CCNF, CRACR2B, LRRC8E, MUC5B, UGT1A6, ZFHX2, IGHV4-39, IGHV3-15, ZBBX, STK36, IGHM, NFATC4, GIPR, GAS2L2, ZDHHC1, IGHV3-66, IGLV2-23, MAP1A, PDLIM4, ENC1, GSTT1,
TMEM59L, DCST2, TPM3P9, DRC12, IGHG4, DTX2, ELMO3, DNAJA4, DERL3, AADAC, CFB, ARHGAP40, GPR82, AMY1C, KIF24, SERPINF2, IGHG1, CROCC, SPATA18, MZF1, C4A, RAB36, GTF2IP20, CTD-2007N20.1, PLPP5

Study: GSE73189
